# CPC017 MCF7 24H-mdm2 inhibitor-10.0

Organism: Homo sapiens
Source: Enrichr library LINCS L1000 Chem Pert
Set type: genes differentially expressed after treatment with a drug or compound
Resource: https://clue.io/

Up-regulated or higher (18):
RAC2 NOC2L TALDO1 DNAH3 APEH GPD2 METTL4 DYRK1B KCNJ12 FDFT1 CD80 PTPRF MFNG TANC2 BHLHE40 FAM234B RPAP1 KCND3

Down-regulated or lower (19):
OPRM1, GABBR2, APMAP, CLCNKB, CCHCR1, TMT1A, COPS8, CAPN9, MPP3, SLC26A1, HLA-DRA, TMEM230, INHBE, ETF1, DSG2, CDC14B, ENPP1, FAM53B, PUS7L
